NEUROD1 KO MOUSE GSE35396 CREEDSID GENE 3091
Mus musculus, Enrichr library TF Perturbations Followed by Expression

Study: GSE35396
Set type: genes differentially expressed after knockdown, knockout, mutation or overexpression of the named gene
Resource: http://www.ncbi.nlm.nih.gov/geo/

Up-regulated or higher (193):
Ndufs5, Pomp, Pfkm, Pebp1, Dmac1, Cox6a1, Idi1, Chga, Saraf, S100a9, Hcn3, Nmnat2, Cnih1, Hsd11b1, Cga, Piwil4, Hsph1, Kcnj14, Ndufa1, Ddit4, Syt9, Tmem256, Glb1l3, Eef1a1, St8sia3,
Atp5f1e, Rpl23a, Lyplal1, Eif1b, Hexa, Scg5, Reep2, Ndufs7, Apbb1, Trim17, Tmcc2, Rpl15, Rpl36, Ube2t, Tmco1, Pde6g, Mrpl32, B4galt7, Bex3, Adora1, Rpl13a, H2az2, Cox6b2, Rpl27a, Rftn1,
Snrpd2, Arpc1a, Plekhb1, Dnajb2, NR1I4, Kif22, Chchd2, Slc25a22, Atp1b3, Garnl3, Ndufv3, Rmdn3, Rps28, Mrps6, Rbm20, Crabp1, Bcar3, Glycam1, Aplp1, Saxo6, Ppp1cc, Gnat2, Selenbp1, Ndufb5, Rpl37a,
Ddx25, Slc7a5, Gzmm, Skp1, Vps28, Tceal9, Syt4, Atp6ap1, Mims2, Pdxp, Gng13, Gjd2, Mpp3, Ypel5, Tmem101, Rps14, Lonrf1, Slc3a2, Timm8b, Crygb, Rgr, Sec23a, Mfge8, Rom1, Ccdc136,
Hspa5, Etfa, Tma7, Cacna2d3, Cox7a2, Phpt1, Trmt10b, Slc17a6, Gpat3, Tuba4a, Atp6v1g1, Arl6ip5, Sar1b, Wasf1, Cst3, Iscu, Sag, Jagn1, Tmem230, Zdhhc5, Krt18, Atp5pf, Tmeff1, Myog, Psat1,
Shmt1, Txndc9, Tmem229b, Dennd2b, Alad, Egln1, Sms, Tmem218, Fam107a, Eif3k, Klhl23, Clstn3, Ppa2, F2rl1, Bnip3l, Ndufb11, Abracl, Mrfap1, Rpl38, Rpl27, Rpl32, Cbln1, Dlk1, Scg2, Gpx4,
Fabp12, Selenok, Tram1l1, Fhod3, Sgpp2, H2bc13, Psma2, Mlc1, Dhrs1, Amd1, Tmem86a, Cartpt, Gstp1, Srp14, Il18, Dusp1, Mrpl22, Fabp5, Rps11, MT2A, Pfn2, Sptssa, Slc25a14, Psmb5, Ttyh1,
Pla2g7, Atp6v0e, Acot13, Dcaf11, Cd81, Tac4, Rsl24d1, Acyp2, Slc24a1, Dpy30, Ndufv2, Mrpl41, Ncald, Higd2a, Med31, Bpgm, Guk1, Sez6l

Down-regulated or lower (317):
Sfrp4, Tgm2, Lhfpl6, Ddx3x, Pcolce, Cd74, Vtn, Msn, Ptprb, Fyco1, Rabggtb, Fcgrt, Serping1, Lars1, F13a1, Ampd3, Clec2d, Slc4a10, Igfbp7, Id3, Vcl, Plagl1, Gpx3, S100a11, Myl9,
Tjp1, Matn2, Igfbp4, Vim, Itm2a, Rbm45, S100a6, Col1a1, Lbr, Hspa2, Cox7a2l, Smad7, Gjb2, Dnajc7, Mgp, Eea1, Aebp1, Tmem176b, Spp1, Bag6, Gnat1, Ythdc1, Six1, Ankrd13a, Polr2l,
Ppp2r1a, Rcn3, Slc26a7, Thbs1, Dpy19l4, Txnip, Hnrnpa2b1, Cep85, Cyp1b1, Slc38a2, Rhob, Dcn, Atp1a2, C1qb, Pcp4, Fcer1g, Tmem176a, Clic4, Emcn, Ddx5, Postn, Ifitm2, Gbp7, Shisa3, Gstm2,
Upf3b, Slc47a1, Mmp13, Gas1, Unkl, Mfap4, Reck, Nupr1, Lum, Col4a2, Nptn, Hnrnpdl, Pdgfrb, Clic6, Neurod1, Ptgds, Slc39a1, Cldn11, Crip1, Col5a2, Prdx1, Esyt2, Gsta4, Fam204a, Flna,
Carmil1, Nedd8, Hexb, Col8a2, Lmo2, Fxyd5, Tek, Cfh, Sulf2, Itfg2, Serpinh1, Stab1, Sparc, Foxd1, Dek, Gltp, Mmp2, Fus, Furin, Bmper, Kdm4c, Vat1l, Epyc, Il5, Dhrs3,
Adgrg6, Cnn2, Mical3, Mpz, Emb, Tet2, Tagln, Pdgfrl, Pxn, Atp11a, Tmem88, Cxcl12, Ago1, Adgra2, Grn, Strip2, En2, Mrc2, Itpr1, Ramp2, Xist, Ogn, Malat1, Ndrg1, Ddr2,
Ctdsp1, Igf1, Brd9, Pgam1, Thbs2, Olfml3, Spint2, Itpripl2, Sned1, Col6a3, Fkbp9, Kcnj13, Gsn, Pmp22, Rps19, Fat1, Rdh5, Slco1c1, Rnf213, Omd, Hnrnpa0, Vwf, Cd163, B2m, Tmbim1,
Efemp1, Abcg1, Snhg11, Nedd4, Sfrp2, Pkd2, Cpne1, Cav1, Htra1, Hdac1, Tpm2, F5, Igf2, Pros1, Htr2c, Tgfbi, Mrc1, Foxc2, Anxa5, Serpinf1, Antxr1, Elovl5, Kcne4, Col14a1, Unc80,
Tyrobp, Lrit1, Gja1, Scara3, Wsb1, Dazap2, Lrrc58, Actb, Foxc1, Col4a1, Tmed9, Fmo1, Pltp, Shisa4, Tpp1, Zfp36l1, Copb2, Smoc1, Aqp1, Cltc, Ttc13, Itm2b, Myadm, Aplnr, Calcoco1,
Ifitm3, Nrp1, Id2, Col6a2, Mpp4, Map3k1, Dse, Zscan26, Kctd12, Cmtm6, Moxd1, Zbtb20, Col6a1, Septin11, Ifi30, Prelp, Col3a1, Slc16a9, B4galt1, H19, Zranb1, Ptprm, Trpm3, Comp, Rgs5,
Alpl, Ackr1, Col1a2, Sowahc, Epas1, Fgl2, Ecm1, Igfbp5, Clec14a, Fxyd1, Mdfic, Sh3bgrl3, Sostdc1, Pls3, Bcl6b, Psmb7, Bgn, Klf10, Rnase4, Ccn2, Tpm4, Acta2, Rapgef2, Pla2g4a, Plpp3,
Eno1, Ccdc3, Cpxm1, Neat1, Timp2, Abcg2, Ctsh, Fap, Leng8, Gdf10, Cdh11, Ly6e, Prr32, Marcks, Trim36, Rpgrip1, Gpm6a, Slc16a2, Psme1, Ski, Islr, Apod, Notch3, Actr3, Cirbp,
Gjb6, Sfxn3, Cma1, Cp, Myl12a, Actg1, Cpz, Akap12, Slc38a6, Rhoc, Rbm7, Lrp1, Chsy1, Swi5, Fstl1, Mxra8, Fmod
